# BRD-A16998493_etodolac_MCF7_24.0_h_10.0_um

Organism: Homo sapiens
Source: Harmonizome dataset LINCS L1000 CMAP Signatures of Differentially Expressed Genes for Small Molecules
Set type: small molecule perturbation
Association: gene-small molecule associations by differential expression of gene following small molecule perturbation
Measurement: gene expression by L1000 assay

Increased expression (94):
- SPRED2 (sprouty related EVH1 domain containing 2)
- XIST (X inactive specific transcript)
- HHEX (hematopoietically expressed homeobox)
- LDB3 (LIM domain binding 3)
- HLA-B (major histocompatibility complex, class I, B)
- INA (internexin neuronal intermediate filament protein alpha)
- SULF1 (sulfatase 1)
- MDFIC (MyoD family inhibitor domain containing)
- DCN (decorin)
- LPAR6 (lysophosphatidic acid receptor 6)
- IPO13 (importin 13)
- HSPB3 (heat shock protein family B (small) member 3)
- PRTN3 (proteinase 3)
- TFAP2A (transcription factor AP-2 alpha)
- PMP22 (peripheral myelin protein 22)
- HEBP2 (heme binding protein 2)
- MYL2 (myosin light chain 2)
- SOX17 (SRY-box transcription factor 17)
- NECTIN3 (nectin cell adhesion molecule 3)
- EPAS1 (endothelial PAS domain protein 1)
- H2BC8 (H2B clustered histone 8)
- IGFBP5 (insulin like growth factor binding protein 5)
- RHOBTB1 (Rho related BTB domain containing 1)
- TMEM158 (transmembrane protein 158)
- CD74 (CD74 molecule)
- ARL4C (ARF like GTPase 4C)
- TRHDE (thyrotropin releasing hormone degrading enzyme)
- HEG1 (heart development protein with EGF like domains 1)
- USP13 (ubiquitin specific peptidase 13)
- LUM (lumican)
- CCND2 (cyclin D2)
- LYZ (lysozyme)
- TTN (titin)
- DAPK1 (death associated protein kinase 1)
- ITM2A (integral membrane protein 2A)
- SSPN (sarcospan)
- S100P (S100 calcium binding protein P)
- SST (somatostatin)
- FOXF2 (forkhead box F2)
- EMP1 (epithelial membrane protein 1)
- CA3 (carbonic anhydrase 3)
- ID1 (inhibitor of DNA binding 1)
- MEIS2 (Meis homeobox 2)
- CRIP2 (cysteine rich protein 2)
- DLK1 (delta like non-canonical Notch ligand 1)
- KCNJ2 (potassium inwardly rectifying channel subfamily J member 2)
- SERPINA1 (serpin family A member 1)
- ID4 (inhibitor of DNA binding 4)
- SORBS2 (sorbin and SH3 domain containing 2)
- COL15A1 (collagen type XV alpha 1 chain)
- CPE (carboxypeptidase E)
- AMIGO2 (adhesion molecule with Ig like domain 2)
- 1060P11.3
- PEG3 (paternally expressed 3)
- AMPD1 (adenosine monophosphate deaminase 1)
- IGF2BP3 (insulin like growth factor 2 mRNA binding protein 3)
- WLS (Wnt ligand secretion mediator)
- JCAD (junctional cadherin 5 associated)
- IGFBP7 (insulin like growth factor binding protein 7)
- SMARCA1 (SNF2 related chromatin remodeling ATPase 1)
- SCD5 (stearoyl-CoA desaturase 5)
- MEF2C (myocyte enhancer factor 2C)
- HBE1 (hemoglobin subunit epsilon 1)
- ALDOB (aldolase, fructose-bisphosphate B)
- MPZL2 (myelin protein zero like 2)
- H1-2 (H1.2 linker histone, cluster member)
- TCF7L2 (transcription factor 7 like 2)
- CAV1 (caveolin 1)
- PERP (p53 apoptosis effector related to PMP22)
- SRGN (serglycin)
- NT5E (5'-nucleotidase ecto)
- CADM1 (cell adhesion molecule 1)
- TRDV3 (T cell receptor delta variable 3)
- TNFRSF17 (TNF receptor superfamily member 17)
- HSD17B2 (hydroxysteroid 17-beta dehydrogenase 2)
- TRIM2 (tripartite motif containing 2)
- MYRF (myelin regulatory factor)
- PON3 (paraoxonase 3)
- IGHM (immunoglobulin heavy constant mu)
- ITGA6 (integrin subunit alpha 6)
- NEB (nebulin)
- MYH2 (myosin heavy chain 2)
- CLEC5A (C-type lectin domain containing 5A)
- MAN1A1 (mannosidase alpha class 1A member 1)
- CLC (Charcot-Leyden crystal galectin)
- TRIB3 (tribbles pseudokinase 3)
- CD44 (CD44 molecule (IN blood group))
- RHOBTB3 (Rho related BTB domain containing 3)
- KRT19 (keratin 19)
- TRD (T cell receptor delta locus)
- CLIC3 (CLIC family member 3)
- PLCB1 (phospholipase C beta 1)
- ALB (albumin)
- MS4A3 (membrane spanning 4-domains A3)

Decreased expression (142):
- ABHD2 (abhydrolase domain containing 2, acylglycerol lipase)
- ACTN1 (actinin alpha 1)
- AKAP10 (A-kinase anchoring protein 10)
- ALCAM (activated leukocyte cell adhesion molecule)
- AMD1 (adenosylmethionine decarboxylase 1)
- AQP3 (aquaporin 3 (Gill blood group))
- ARFIP2 (ARF interacting protein 2)
- ASCC3 (activating signal cointegrator 1 complex subunit 3)
- BASP1 (brain abundant membrane attached signal protein 1)
- BCL6 (BCL6 transcription repressor)
- BDH1 (3-hydroxybutyrate dehydrogenase 1)
- BEX3 (brain expressed X-linked 3)
- BIRC5 (baculoviral IAP repeat containing 5)
- BST2 (bone marrow stromal cell antigen 2)
- C6orf62 (chromosome 6 open reading frame 62)
- CA12 (carbonic anhydrase 12)
- CALML4 (calmodulin like 4)
- CAMLG (calcium modulating ligand)
- CCL19 (C-C motif chemokine ligand 19)
- CD24 (CD24 molecule)
- CD59 (CD59 molecule (CD59 blood group))
- CDKN3 (cyclin dependent kinase inhibitor 3)
- CEACAM5 (CEA cell adhesion molecule 5)
- CFDP1 (chromatin remodeling protein CFDP1)
- CFTR (CF transmembrane conductance regulator)
- CHPT1 (choline phosphotransferase 1)
- CTSH (cathepsin H)
- CTSK (cathepsin K)
- CTSL (cathepsin L)
- CXCL12 (C-X-C motif chemokine ligand 12)
- CXCL14 (C-X-C motif chemokine ligand 14)
- CYP1B1 (cytochrome P450 family 1 subfamily B member 1)
- CYTL1 (cytokine like 1)
- DARS1 (aspartyl-tRNA synthetase 1)
- DCK (deoxycytidine kinase)
- DDX3Y (DEAD-box helicase 3 Y-linked)
- DEFB1 (defensin beta 1)
- DLD (dihydrolipoamide dehydrogenase)
- EBP (EBP cholestenol delta-isomerase)
- EIF1AY (eukaryotic translation initiation factor 1A Y-linked)
- EIF4A3 (eukaryotic translation initiation factor 4A3)
- EPRS1 (glutamyl-prolyl-tRNA synthetase 1)
- ERBB3 (erb-b2 receptor tyrosine kinase 3)
- F12 (coagulation factor XII)
- GGCT (gamma-glutamylcyclotransferase)
- GGH (gamma-glutamyl hydrolase)
- HLTF (helicase like transcription factor)
- HPRT1 (hypoxanthine phosphoribosyltransferase 1)
- IFITM1 (interferon induced transmembrane protein 1)
- IFITM2 (interferon induced transmembrane protein 2)
- IGF1R (insulin like growth factor 1 receptor)
- IGFBP4 (insulin like growth factor binding protein 4)
- ILK (integrin linked kinase)
- IMPDH2 (inosine monophosphate dehydrogenase 2)
- IPO7 (importin 7)
- IRF7 (interferon regulatory factor 7)
- JPT1 (Jupiter microtubule associated homolog 1)
- KPNB1 (karyopherin subunit beta 1)
- KRT14 (keratin 14)
- KRT17 (keratin 17)
- LRRFIP1 (LRR binding FLII interacting protein 1)
- LSM5 (LSM5 homolog, U6 small nuclear RNA and mRNA degradation associated)
- LTB (lymphotoxin beta)
- LUC7L3 (LUC7 like 3 pre-mRNA splicing factor)
- LYPLA1 (lysophospholipase 1)
- MARCKS (myristoylated alanine rich protein kinase C substrate)
- MCUR1 (mitochondrial calcium uniporter regulator 1)
- ME1 (malic enzyme 1)
- MMP7 (matrix metallopeptidase 7)
- MRFAP1L1 (Morf4 family associated protein 1 like 1)
- MTHFD2 (methylenetetrahydrofolate dehydrogenase (NADP+ dependent) 2, methenyltetrahydrofolate cyclohydrolase)
- MYCBP (MYC binding protein)
- MYH10 (myosin heavy chain 10)
- NBN (nibrin)
- NEFL (neurofilament light chain)
- NETO2 (neuropilin and tolloid like 2)
- NFATC2IP (nuclear factor of activated T cells 2 interacting protein)
- NKTR (natural killer cell triggering receptor)
- NOLC1 (nucleolar and coiled-body phosphoprotein 1)
- NOTCH2NLA (notch 2 N-terminal like A)
- NPDC1 (neural proliferation, differentiation and control 1)
- NUCKS1 (nuclear casein kinase and cyclin dependent kinase substrate 1)
- NUP58 (nucleoporin 58)
- NUP62 (nucleoporin 62)
- NUPR1 (nuclear protein 1, transcriptional regulator)
- NUSAP1 (nucleolar and spindle associated protein 1)
- OAT (ornithine aminotransferase)
- PAICS (phosphoribosylaminoimidazole carboxylase and phosphoribosylaminoimidazolesuccinocarboxamide synthase)
- PCLAF (PCNA clamp associated factor)
- PHB1 (prohibitin 1)
- PIP (prolactin induced protein)
- PKM (pyruvate kinase M1/2)
- PPIF (peptidylprolyl isomerase F)
- PRKAR1A (protein kinase cAMP-dependent type I regulatory subunit alpha)
- PRKCD (protein kinase C delta)
- PRPS2 (phosphoribosyl pyrophosphate synthetase 2)
- PRR7 (proline rich 7, synaptic)
- RAB13 (RAB13, member RAS oncogene family)
- RB1CC1 (RB1 inducible coiled-coil 1)
- RCN2 (reticulocalbin 2)
- RETREG1 (reticulophagy regulator 1)
- RNF167 (ring finger protein 167)
- RNMT (RNA guanine-7 methyltransferase)
- RPL36AL (ribosomal protein L36a like)
- RPS27L (ribosomal protein S27 like)
- RPS4Y1 (ribosomal protein S4 Y-linked 1)
- RRM1 (ribonucleotide reductase catalytic subunit M1)
- RUBCNL (rubicon like autophagy enhancer)
- SCD (stearoyl-CoA desaturase)
- SCP2 (sterol carrier protein 2)
- SEH1L (SEH1 like nucleoporin)
- SEL1L3 (SEL1L family member 3)
- SFN (stratifin)
- SKP1 (S-phase kinase associated protein 1)
- SLC20A1 (solute carrier family 20 member 1)
- SLC7A8 (solute carrier family 7 member 8)
- SLIRP (SRA stem-loop interacting RNA binding protein)
- SNAPC5 (small nuclear RNA activating complex polypeptide 5)
- SORBS3 (sorbin and SH3 domain containing 3)
- SOX4 (SRY-box transcription factor 4)
- SRSF11 (serine and arginine rich splicing factor 11)
- STOM (stomatin)
- TALDO1 (transaldolase 1)
- TCN1 (transcobalamin 1)
- TMED9 (transmembrane p24 trafficking protein 9)
- TNFRSF10B (TNF receptor superfamily member 10b)
- TOB1 (transducer of ERBB2, 1)
- TSPAN3 (tetraspanin 3)
- TSPYL5 (TSPY like 5)
- TUSC3 (tumor suppressor candidate 3)
- UBR7 (ubiquitin protein ligase E3 component n-recognin 7)
- UCP2 (uncoupling protein 2)
- UGCG (UDP-glucose ceramide glucosyltransferase)
- UPF3B (UPF3B regulator of nonsense mediated mRNA decay)
- USP7 (ubiquitin specific peptidase 7)
- UTP14A (UTP14A small subunit processome component)
- UTP3 (UTP3 small subunit processome component)
- WDR3 (WD repeat domain 3)
- XBP1 (X-box binding protein 1)
- XPO7 (exportin 7)
- ZMYM2 (zinc finger MYM-type containing 2)
- ZMYND8 (zinc finger MYND-type containing 8)
